# HDHD3

Organism: Homo sapiens
Source: Harmonizome dataset CM4AI KOLF21J CRISPRi Gene Perturbation Atlas
Set type: gene perturbation
Association: gene-gene perturbation associations by differential expression of gene A following perturbation of gene B
Measurement: gene expression by RNA-seq

haloacid dehalogenase-like hydrolase domain containing 3.  (NCBI Entrez Gene Database, 81932)

Increased expression (240):
CYP3A4, LRRTM1, CD19, HTR5A, CABP4, TRIM17, DCAF4L1, EPPIN, HES3, SSTR1, PNMA5, ADCK5, OR52H1, MS4A4A, ANXA13, SCN10A, PCDHB10, PCDHB12, LIPC, FPR1, RAET1E, WEE2, GJA3, USP26, TNFSF15,
SGPP2, LCN12, UBA7, ZNF324B, PSCA, TMEM89, CCDC38, S100A3, GNRH2, MUC22, CRYGB, MROH2B, TDRD9, GNAT3, OR2AG1, OLIG2, NFAM1, MT1HL1, GYPE, GPR21, TRPV5, SFTPD, BHLHE40, PTGER1, B3GNT8,
IL3, CIROZ, CCN5, SMIM41, RAB6D, CFAP65, STYXL2, GIPC3, STAT2, MGAT4D, DNAAF1, KRT86, SPACA9, ITPRID1, NFILZ, SPEGNB, LITAFD, SPMIP3, PRRT1B, LOC124903372, OR52P1, EZHIP, GLYATL1B, MEIOSIN, SPEM2,
LOC107986837, OR1C1, C6orf118, ADGRB2, KCNT1, KLRF1, SLC9A3, ZAN, SH3TC1, TPTE, TFEC, TLR4, MYOC, RASAL3, SBSN, NHLH1, TTR, WNT16, RAB36, MYL10, OR7D2, DYNAP, PRG4, GDF6, LRRC71,
TLR7, F2RL3, ZMYND15, HSPB2, ECM1, GRK1, SVOP, WDFY4, DMRTA2, TECRL, CDH22, DCSTAMP, FUT5, GH2, CRYBA1, SLC17A8, RTN4RL1, ZC3H12D, DUOXA1, PAG1, CPO, GOLGA6A, WFDC1, NPHS1, SNX31,
DGCR6, CCDC27, AQP3, CCL15, VWA7, IL11, LIME1, KISS1, ZCCHC12, RPA4, PLA1A, KLK4, SIRPG, PTHLH, IL10RA, NPY2R, NEUROD2, TIE1, ISLR2, C22orf31, NPR3, TPH1, GJC2, CAMK1G, GOLGA8N,
GALNTL5, ERAP2, STAP1, MRPL49, RPEL1, LOXL4, LKAAEAR1, SCNN1B, NKX6-2, ADAM29, PLCD4, TTC36, IBSP, SLC28A1, KCNH4, NAT2, FOXG1, SERPINB8, TRAF3IP3, MYOZ2, CPN2, COQ10A, ETV7, ZNF628, C6orf163,
FMO3, METTL23, ETFA, ADGRL4, SCIMP, BABAM1, MARCHF11, RPS29, MAGI3, CKB, SHF, TASOR2, SLC16A6, GJA9, RBPJ, MARVELD1, KIF25, DALRD3, G6PC3, FZD8, C11orf42, STYK1, ITGA6, PCCB, GNGT2,
TUB, GPR107, DNASE2, SMARCC1, SDCBP, CPVL, DNAH1, SLC38A5, SLC22A14, ANAPC2, NOL3, BBS5, PGD, AGPS, HDIP1, GTF2H1, FXR1, LRRC45, STIM2, ATP2C2, MED31, USP54, THOC2, PGAP3, DNAJA1,
IL20RA, MLXIP, ACO1, USP7, MPHOSPH10, FER1L5, CDV3, GSR, CTSH, HAUS8, BCAS2, ANKRD30BL, TST, FLII, TINCR

Decreased expression (111):
- CEBPA (CCAAT enhancer binding protein alpha)
- ST8SIA5 (ST8 alpha-N-acetyl-neuraminide alpha-2,8-sialyltransferase 5)
- RAC3 (Rac family small GTPase 3)
- HYPK (huntingtin interacting protein K)
- TMEM219 (transmembrane protein 219)
- SPESP1 (sperm equatorial segment protein 1)
- NBPF3 (NBPF member 3)
- ZNF284 (zinc finger protein 284)
- TRIM38 (tripartite motif containing 38)
- DMAC2L (distal membrane arm assembly component 2 like)
- NRIP3 (nuclear receptor interacting protein 3)
- SULT1C4 (sulfotransferase family 1C member 4)
- RLN1 (relaxin 1)
- CIMAP1D (CIMAP1 family member D)
- OPRM1 (opioid receptor mu 1)
- NFIX (nuclear factor I X)
- TPPP (tubulin polymerization promoting protein)
- SHISA3 (shisa family member 3)
- KCTD4 (potassium channel tetramerization domain containing 4)
- LCN15 (lipocalin 15)
- FIMP1 (fertilization-influencing membrane protein 1)
- ZNF233 (zinc finger protein 233)
- TMIE (transmembrane inner ear)
- PRRT4 (proline rich transmembrane protein 4)
- SYCP1 (synaptonemal complex protein 1)
- UPK3B (uroplakin 3B)
- MYOT (myotilin)
- IGFL4 (IGF like family member 4)
- CLDN23 (claudin 23)
- UGT2A1 (UDP glucuronosyltransferase family 2 member A1 complex locus)
- MEI1 (meiotic double-stranded break formation protein 1)
- SIM2 (SIM bHLH transcription factor 2)
- DCAF12L2 (DDB1 and CUL4 associated factor 12 like 2)
- FIBIN (fin bud initiation factor homolog)
- SMIM17 (small integral membrane protein 17)
- ACSBG2 (acyl-CoA synthetase bubblegum family member 2)
- KLK11 (kallikrein related peptidase 11)
- NCR3LG1 (natural killer cell cytotoxicity receptor 3 ligand 1)
- TSPAN19 (tetraspanin 19)
- ZPBP (zona pellucida binding protein)
- PLET1 (placenta expressed transcript 1)
- SLCO4C1 (solute carrier organic anion transporter family member 4C1)
- RNF128 (ring finger protein 128)
- TSC22D3 (TSC22 domain family member 3)
- ABCC5 (ATP binding cassette subfamily C member 5)
- MRM2 (mitochondrial rRNA methyltransferase 2)
- CACNB1 (calcium voltage-gated channel auxiliary subunit beta 1)
- PNISR (PNN interacting serine and arginine rich protein)
- ZNF583 (zinc finger protein 583)
- KLF10 (KLF transcription factor 10)
- PFKM (phosphofructokinase, muscle)
- CNTNAP5 (contactin associated protein family member 5)
- LEPROT (leptin receptor overlapping transcript)
- GSG1 (germ cell associated 1)
- PLCL1 (phospholipase C like 1 (inactive))
- PDZD2 (PDZ domain containing 2)
- TUFT1 (tuftelin 1)
- DEMA1 (DPM1 ER membrane anchor 1)
- ZNF223 (zinc finger protein 223)
- KCTD2 (potassium channel tetramerization domain containing 2)
- MMP15 (matrix metallopeptidase 15)
- BCKDHA (branched chain keto acid dehydrogenase E1 subunit alpha)
- GOLGA1 (golgin A1)
- ALDH2 (aldehyde dehydrogenase 2 family member)
- FAM110D (family with sequence similarity 110 member D)
- DENND2D (DENN domain containing 2D)
- KCNE5 (potassium voltage-gated channel subfamily E regulatory subunit 5)
- STK4 (serine/threonine kinase 4)
- ATCAY (ATCAY kinesin light chain interacting caytaxin)
- ARL6IP1 (ARL6 interacting reticulophagy regulator 1)
- IL17RA (interleukin 17 receptor A)
- APC (APC regulator of Wnt signaling pathway)
- HIVEP1 (HIVEP zinc finger 1)
- SAR1A (secretion associated Ras related GTPase 1A)
- CEMIP2 (cell migration inducing hyaluronidase 2)
- ARHGEF2 (Rho/Rac guanine nucleotide exchange factor 2)
- SF3B1 (splicing factor 3b subunit 1)
- PYCR1 (pyrroline-5-carboxylate reductase 1)
- LRIG1 (leucine rich repeats and immunoglobulin like domains 1)
- UGP2 (UDP-glucose pyrophosphorylase 2)
- RNF4 (ring finger protein 4)
- LRRC1 (leucine rich repeat containing 1)
- PCBP1 (poly(rC) binding protein 1)
- ERGIC3 (ERGIC and golgi 3)
- PRMT6 (protein arginine methyltransferase 6)
- RNF126 (ring finger protein 126)
- SLC24A4 (solute carrier family 24 member 4)
- SEC14L1 (SEC14 like lipid binding 1)
- ZNF429 (zinc finger protein 429)
- ACVR1C (activin A receptor type 1C)
- PCSK6 (proprotein convertase subtilisin/kexin type 6)
- WDR20 (WD repeat domain 20)
- HMBS (hydroxymethylbilane synthase)
- RBFOX2 (RNA binding fox-1 homolog 2)
- COQ2 (coenzyme Q2, polyprenyltransferase)
- POMGNT1 (protein O-linked mannose N-acetylglucosaminyltransferase 1 (beta 1,2-))
- WWP1 (WW domain containing E3 ubiquitin protein ligase 1)
- PPP1R16A (protein phosphatase 1 regulatory subunit 16A)
- TBC1D10B (TBC1 domain family member 10B)
- VIL1 (villin 1)
- H4C8 (H4 clustered histone 8)
- ERI2 (ERI1 exoribonuclease family member 2)
- KRIT1 (KRIT1 ankyrin repeat containing)
- DNAJC4 (DnaJ heat shock protein family (Hsp40) member C4)
- LRRC42 (leucine rich repeat containing 42)
- RELCH (RAB11 binding and LisH domain, coiled-coil and HEAT repeat containing)
- FARSB (phenylalanyl-tRNA synthetase subunit beta)
- SIRT4 (sirtuin 4)
- EME2 (essential meiotic structure-specific endonuclease subunit 2)
- EXD1 (exonuclease 3'-5' domain containing 1)
- ATAD5 (ATPase family AAA domain containing 5)
